Organism: Homo sapiens
Source: Harmonizome dataset NIBR DRUG-seq U2OS MoA Box Gene Expression Profiles
Set type: drug perturbation
Association: gene-drug perturbation associations by differential expression of gene following drug perturbation
Measurement: gene expression by RNA-seq

Increased expression (1):
GPRIN3

Decreased expression (30):
TFDP1, TBC1D22A, GALE, CACNB3, MFSD12, GUK1, METTL26, EEFSEC, PFAS, TUSC2, PDZD2, PPIE, COX6A1, HNRNPUL2, TRIM3, UPP1, SLC19A1, DEGS1, ARPC4-TTLL3, PRKCSH, CLUH, SPANXB1, ANAPC11, SLC35A2, SAC3D1,
ZNF688, GPR137, RPL18, SGTA, GSDMD

Gene set: AA-74-OG49_0.01uM
Dose=0.01uM, Aminoglutethimide, Antiglucocorticoids;Aromatase Inhibitors targeting CYP11A1, CYP19A1, NR3C1 (Novartis, 2145)
Link: https://pubchem.ncbi.nlm.nih.gov/compound/2145
